Set: BRD-K64937432
Species: Homo sapiens
Database: Harmonizome dataset LINCS L1000 CMAP Chemical Perturbation Consensus Signatures
Set type: small molecule perturbation
Association: gene-small molecule associations by differential expression of gene following small molecule perturbation
Measurement: gene expression by L1000 assay

Increased expression (3):
- GPM6B (glycoprotein M6B)
- FZD8 (frizzled class receptor 8)
- LOC283683 (uncharacterized LOC283683)

Decreased expression (27):
- RPS6 (ribosomal protein S6)
- RPL4 (ribosomal protein L4)
- RPS16 (ribosomal protein S16)
- RPL13A (ribosomal protein L13a)
- RPL3 (ribosomal protein L3)
- RPL8 (ribosomal protein L8)
- NACA (nascent polypeptide associated complex subunit alpha)
- RPL24 (ribosomal protein L24)
- RPL22 (ribosomal protein L22)
- RPS3 (ribosomal protein S3)
- RPL17 (ribosomal protein L17)
- PSMD2 (proteasome 26S subunit ubiquitin receptor, non-ATPase 2)
- RPS2 (ribosomal protein S2)
- RPL18 (ribosomal protein L18)
- RPL35A (ribosomal protein L35a)
- MICA (MHC class I polypeptide-related sequence A)
- RPL11 (ribosomal protein L11)
- RPS19 (ribosomal protein S19)
- RPL6 (ribosomal protein L6)
- RPL5 (ribosomal protein L5)
- RABGAP1 (RAB GTPase activating protein 1)
- AP2M1 (adaptor related protein complex 2 subunit mu 1)
- RPS20 (ribosomal protein S20)
- RPL38 (ribosomal protein L38)
- RPL12 (ribosomal protein L12)
- RPS8 (ribosomal protein S8)
- ILK (integrin linked kinase)
